# 3-acetylcoumarin-3382

Organism: Homo sapiens
Source: Enrichr library Old CMAP
Set type: genes differentially expressed after treatment with a drug or compound
Resource: http://www.broadinstitute.org/cmap/

Up-regulated or higher (100):
AAGAB, ACP3, AGMAT, ARTN, ASIC4, BMP1, BRF1, CD209, CD22, CD8A, CDH11, CFAP70, CIB2, CLIC5, CNTN1, CORT, CRYBG2, CRYM, CTNS, CYP1A1, CYP1B1, EIF4EBP2, ERG, ESM1, GGA1,
GGT1, GNAT2, GNPTAB, GRIK5, GSPT2, GSTT4, H2BC17, HECW1, HOXA10, HOXB6, IFIT1, IL2RB, ITGB3, KEL, KLHL35, KLRD1, LILRA6, LIMK1, LMO7, LOC91316, LOX, LST1, LY6G6C, MAPRE2, MEGF6,
MLXIPL, MMP11, MST1, MTCP1, MYBPC3, MYH6, NEFL, NOVA2, NR1H4, NR4A1, OR10J1, PBX2, PCDHB11, PDHA2, PML, PPEF1, PPFIBP2, PRKACA, PTPRH, R3HDM1, RAD52, RAMP2, RBMS2, REM1, RND2,
RORC, RUNX1, SAMD4A, SDHD, SERHL2, SIRPB1, SRPK2, STEAP4, SVEP1, SYNDIG1, TACSTD2, TAGLN3, TBC1D22B, TMCC2, TNFRSF11B, TNFSF9, TPMT, TRMT1, TUBB4A, USP22, USP46, WTAP, XYLB, ZNF358, ZNF384

Down-regulated or lower (100):
- SLC9A7 (solute carrier family 9 member A7)
- GPATCH2L (G-patch domain containing 2 like)
- CEMIP (cell migration inducing hyaluronidase 1)
- STRN (striatin)
- CDADC1 (cytidine and dCMP deaminase domain containing 1)
- RAB3IL1 (RAB3A interacting protein like 1)
- PRSS53 (serine protease 53)
- EXD3 (exonuclease 3'-5' domain containing 3)
- FAM131A (family with sequence similarity 131 member A)
- COQ8B (coenzyme Q8B)
- CHAC1 (ChaC glutathione specific gamma-glutamylcyclotransferase 1)
- PMCHL1 (pro-melanin concentrating hormone like 1 (pseudogene))
- LZTS3 (leucine zipper tumor suppressor family member 3)
- TH (tyrosine hydroxylase)
- TDRD1 (tudor domain containing 1)
- RPRM (reprimo, TP53 dependent G2 arrest mediator homolog)
- MMP9 (matrix metallopeptidase 9)
- CLGN (calmegin)
- TARP (TCR gamma alternate reading frame protein)
- FAAH (fatty acid amide hydrolase)
- DNALI1 (dynein axonemal light intermediate chain 1)
- WDR76 (WD repeat domain 76)
- NPIPB15 (nuclear pore complex interacting protein family member B15)
- TCP10L3 (t-complex 10 like 3 (pseudogene))
- MFAP2 (microfibril associated protein 2)
- DBF4B (DBF4B-CDC7 kinase regulatory subunit)
- PLA2G10 (phospholipase A2 group X)
- TGFBR3 (transforming growth factor beta receptor 3)
- TNKS2 (tankyrase 2)
- TMEM254 (transmembrane protein 254)
- KCNK12 (potassium two pore domain channel subfamily K member 12)
- GTF2A1 (general transcription factor IIA subunit 1)
- SULT2B1 (sulfotransferase family 2B member 1)
- ZNF696 (zinc finger protein 696)
- NME5 (NME/NM23 family member 5)
- TMEM184C (transmembrane protein 184C)
- MBTD1 (mbt domain containing 1)
- ARHGEF17 (Rho guanine nucleotide exchange factor 17)
- PRKCE (protein kinase C epsilon)
- GMIP (GEM interacting protein)
- PACS1 (phosphofurin acidic cluster sorting protein 1)
- B4GALT2 (beta-1,4-galactosyltransferase 2)
- RNF2 (ring finger protein 2)
- GUSBP3 (GUSB pseudogene 3)
- RALGPS2 (Ral GEF with PH domain and SH3 binding motif 2)
- SERGEF (secretion regulating guanine nucleotide exchange factor)
- YIF1B (Yip1 interacting factor homolog B, membrane trafficking protein)
- BIN3-IT1 (BIN3 intronic transcript 1)
- UNC93B1 (unc-93B1 regulator of TLR signaling)
- ZBTB44 (zinc finger and BTB domain containing 44)
- FLJ22184
- IFT54 (intraflagellar transport 54)
- KIF13B (kinesin family member 13B)
- CATSPERZ (catsper channel auxiliary subunit zeta)
- POLL (DNA polymerase lambda)
- LOC100288387
- CBX7 (chromobox 7)
- NUBPL (NUBP iron-sulfur cluster assembly factor, mitochondrial)
- SLC12A8 (solute carrier family 12 member 8)
- MACF1 (microtubule actin crosslinking factor 1)
- PLCD1 (phospholipase C delta 1)
- SPEG (striated muscle enriched protein kinase)
- TFAP4 (transcription factor AP-4)
- ABCB8 (ATP binding cassette subfamily B member 8)
- XAB2 (XPA binding protein 2)
- CARD8 (caspase recruitment domain family member 8)
- OTUB2 (OTU deubiquitinase, ubiquitin aldehyde binding 2)
- SPTBN2 (spectrin beta, non-erythrocytic 2)
- C8orf44 (chromosome 8 putative open reading frame 44)
- SPINK5 (serine peptidase inhibitor Kazal type 5)
- SERPINE2 (serpin family E member 2)
- DYSF (dysferlin)
- SUZ12P1 (SUZ12 pseudogene 1)
- LY6D (lymphocyte antigen 6 family member D)
- TUBA3C (tubulin alpha 3c)
- PARD6B (par-6 family cell polarity regulator beta)
- CST6 (cystatin E/M)
- ZNF329 (zinc finger protein 329)
- CHM (CHM Rab escort protein)
- ELOA2 (elongin A2)
- GNL1 (G protein nucleolar 1)
- CRYBB2P1 (crystallin beta B2 pseudogene 1)
- RIBC2 (RIB43A domain with coiled-coils 2)
- CD82 (CD82 molecule)
- PDIA3 (protein disulfide isomerase family A member 3)
- TMPRSS4 (transmembrane serine protease 4)
- CPA4 (carboxypeptidase A4)
- NOL10 (nucleolar protein 10)
- RHBG (Rh family B glycoprotein)
- CNTNAP1 (contactin associated protein 1)
- CLCN2 (chloride voltage-gated channel 2)
- UBQLN4 (ubiquilin 4)
- HMOX1 (heme oxygenase 1)
- LRP5L (LDL receptor related protein 5 like (pseudogene))
- MYO1F (myosin IF)
- FGF23 (fibroblast growth factor 23)
- CCNO (cyclin O)
- ZNF304 (zinc finger protein 304)
- KIT (KIT proto-oncogene, receptor tyrosine kinase)
- ZNF492 (zinc finger protein 492)
